Organism: Homo sapiens
Source: Enrichr library RNAseq Automatic GEO Signatures Human
Set type: genes differentially expressed between conditions of a GEO RNA-seq study

Up-regulated or higher (250):
ABHD6, AC007040.11, AC073900.4, AC092570.3, ACOX2, ADAM22, ADAM23, ADAMTSL5, ADD2, ADGRL1, AFDN, AFF2, AMIGO2, APBB2, APOB, ARG2, ARHGAP31, ARHGAP5, ATP8B2, AUTS2, BATF3, BBX, BRSK1, C1orf21, C5AR1,
CACNA2D1, CAMKV, CAMSAP2, CAND2, CAPN3, CASK, CAST, CAVIN4, CCR2, CD1A, CD2, CD3G, CD79A, CDA, CEBPE, CECR2, CEP112, CGN, CH17-472G23.4, CHRFAM7A, CHST2, CKAP4, CLEC5A, CLECL1, CLMP,
CMTM8, CPSF1P1, CRACD, CRIM1, CT45A10, CT45A3, CT45A5, CTD-2192J16.17, CTD-2319I12.10, CUX2, DAB2IP, DLX1, DLX2, DMRT1, DNAI3, DNASE2, DRAM1, DSE, DST, DYNC2H1, EPHB2, ERG, EVPL, F5, FGFR1,
FHL1, FIBCD1, FMNL2, FNBP1L, FOXA3, FUT7, FXYD5, GALNT3, GFI1, GIMAP4, GIPC1, GLIPR1, GNAZ, GNPTAB, GOLGA8H, GPR18, GPR65, GPR68, GRAP2, GSDME, GZMA, HERC5, HOXA5, HOXC11, HOXC4,
ID1, IDS, IFI30, IGSF3, IL1RN, IL5RA, INSC, IPCEF1, ITGA6, ITM2A, JAML, KCNG1, KCNS1, KCTD12, KCTD17, KIAA0513, KIF13A, KIF26B, KIRREL1, L3MBTL3, LMO7, LPAL2, LPL, LRRC1, LRRK2,
LY96, MAGI3, MB21D2, MCIDAS, MCOLN2, MCUB, MELTF, MFGE8, MGAM, MICAL2, MMP2, MPP2, MS4A4A, MSANTD3-TMEFF1, MTCO2P2, MYH10, MYO1D, MYOF, NAV3, NBDY, NEDD4L, NEO1, NLRP12, NLRP7, NPAS1,
NRCAM, OSBPL11, OTULINL, PAG1, PCED1B, PCGF2, PECAM1, PERP, PI16, PI4K2A, PLAAT5, PLEKHA5, PLEKHG4, PLGLB2, PPP1R1B, PRKAR2B, PRR15, PTPN14, RAB17, RABAC1, RBM47, RGPD1, RGPD2, RHEBP2, RHOH,
RP11-14K2.1, RP11-20O24.1, RP11-271K11.5, RP11-341D18.5, RP11-425L10.1, RP11-810P12.1, RP11-94D20.1, RP4-583P15.14, RP5-837I24.5, RPL22P18, RPL35AP19, RPL7P53, RPS24P6, RTN4RL1, RTN4RL2, S100A8, S100A9, SCD5, SELL, SELPLG, SEMG1, SEPTIN10, SERPINB8, SGMS1, SGPP1,
SHANK1, SHTN1, SIRPB2, SLC18B1, SLC1A3, SLC27A1, SLC7A7, SLC9A7P1, SMARCA1, SMARCA2, SNAI2, SORT1, SOX4, SP140, SP9, SPINT2, SPTA1, STS, SYNJ2BP, SYNPO, SYTL3, TACC2, TBC1D4, TCN2, TEX15,
TEX19, TFAP2A, TGFBR3, THEMIS2, THSD7A, TIAM1, TMEFF1, TMEM243, TNFSF10, TNFSF13B, TRANK1, TREM1, TRIM6, TSPAN15, TTC28, TUBB4A, UST, VNN2, WASF1, ZC3H12D, ZCCHC18, ZDBF2, ZNF488, ZNF518B, ZSCAN4

Down-regulated or lower (250):
CAMK1, CCND1, TRAC, OXCT1, PPIAL4F, SH2D4A, SIX2, BANK1, TMCO6, WASF3, C3AR1, SLC27A6, MS4A6A, FGR, S100B, DNAJC15, RPL29P11, GOLGA8G, ADRB2, HIVEP3, FOXC1, RAPGEF2, MGLL, MTARC1, RET,
KCNH2, HTRA3, TP73, CMPK2, RP11-306I1.1, TIMP3, AIG1, SH3RF1, ARMCX5, OLIG2, IGHVII-30-43, SHISAL2A, CDAN1, RAB3C, SLC2A6, IL1R1, PTGER4, MRAS, COL6A2, CGREF1, ALOX5, OSR2, NUDT16, NCF4, PICK1,
TBC1D3K, CTHRC1, LACTB2, SULF2, CRAT, UBE2E2, LCP2, GAPT, SLCO3A1, LBHD1, TTC14, LTC4S, ALDH2, RAB7B, DEMA1, RGS16, MEIS1, BMP2, RP11-480I12.9, ZNF204P, TUBA5P, FYB1, USP18, CCL23, GCA,
UBE2F-SCLY, PRKCD, RP1-241P17.4, MAFB, DAB2, GCSAML, LTBR, OSBPL3, NDUFV3, PTGER2, RP11-568K15.1, DEFA4, SLC43A2, MMAB, KAZN, MIS18A, RPS3AP40, RHOB, MAP3K13, RMDN1, AMIGO1, CPNE3, PDLIM5, EMC10, RPUSD3,
KHDRBS3, RP11-618I10.2, PLOD3, CDHR1, CCDC8, P2RY1, C5orf63, GBP5, PLA2G4A, CARD9, UAP1L1, DEFA3, CDK6, CDK14, SHROOM1, VAV3, KDM1A, ACAT2, ACOT4, CCL2, NFS1, GAMT, PITPNM2, FAM110B, SLC2A4RG,
RP3-469D22.1, SLC27A2, GSTZ1, FAM50B, FBP1, FADS2, GYG2, TUBA8, RP11-507K12.1, SFMBT2, DAAM1, EPCAM, NPW, FCHSD1, RP11-77I22.4, FRY, SP8, CTNND1, TNS3, PXDN, MYO1A, AHRR, NR2F1, NFAM1, RWDD2B,
ALAS1, CD8A, STEAP1, DEFB1, RNF175, HSPE1P2, PTH2R, GRIK3, TBX3, EPX, PCOLCE2, CLU, SLC39A4, DMRT2, PRRG1, PIMREG, KIR2DL4, STC2, RPL29P12, CHI3L1, CLCN5, MINDY4, G0S2, SLC22A16, EXT1,
MYOZ3, NXF3, NKD1, LYPD6B, LYPD6, KIT, GLB1L2, SLC24A3, KDM1B, GLIS3, CYB561, FRMD6, MAP1B, DEFA1, RAB31, C1QA, GALE, PNMA5, RIPK3, NCAM1, TESPA1, MYBPH, ANKRD9, STYXL1, CASZ1,
PLEKHF1, ZNF563, SDC2, RAB33A, NRSN2, RP11-529H20.3, MMP14, RP11-727A23.1, PRDX2, TGM5, SLC25A40, OCLM, OBSL1, EMB, ZNF280D, MDFIC, SERPINE2, FKBP5, APCDD1, MYO7B, CCDC3, LACC1, SLC26A8, GRAMD2B, IQSEC3,
RNF144A, ANKRD35, CHPF, GFOD3P, TMEM121B, LSS, POPDC3, MACC1, F3, MGAT3, FMO1, MCTP2, USP2, ADM, SIX1, ZNF727, PARP8, ZBTB42, PRG2, UNC13B, RP11-872D17.8, ATP1B1, BOLA1, DEFA1B, UGT2A3

Gene list: Scaffolding Kdm1A Poises Retinoic GSE128529 1
Study: GSE128529
